Organism: Homo sapiens
Source: Harmonizome dataset LINCS L1000 CMAP CRISPR Knockout Consensus Signatures
Set type: gene perturbation
Association: gene-gene associations by differential expression of gene A following perturbation of gene B
Measurement: gene expression by L1000 assay

Increased expression (250):
LSM5, SSBP2, HSPB1, STC1, HSPA1A, TM4SF1, CXCL8, CHAC1, ASS1, HSPA6, REG1A, FCGBP, TSPAN1, CA2, OPHN1, MGLL, SCD5, CCL20, CFB, CD55, MTUS1, SERPINA1, GDF15, TPPP3, SLC4A4,
UCP2, ASRGL1, PLAAT3, TMEM176B, TCIM, FXR1, HMGA1, EMP1, ACKR3, PLK2, CCNG2, RGS5, CDKN1A, ATF3, HMOX1, NEAT1, EPCAM, NT5E, TPBG, SERPINA5, TXN, TRIM29, PAN2, PELI1, MRPS30,
AKR1C3, COL15A1, EPS8, SGK1, ATP2B1, SST, SAT1, ITIH5, MECOM, LGALS4, IER5, SPATS2L, TFRC, GPRC5A, CTSE, OXA1L, PLPPR4, TAC1, CFD, ANPEP, PTGS2, GREM1, MXRA5, INSR, POSTN,
AHNAK2, GPX2, DHRS9, SLC6A14, SCGB2A1, OSR2, TP53BP2, PNN, GCNT3, MCM2, GABRP, SWAP70, DKK1, TFPI2, PFKFB3, CLCA4, FABP5, RND3, BTF3P11, IL6, HSPH1, CRABP2, RYBP, GLUL, C3orf52,
AOC1, CYP4B1, DDX11, ENPP2, PODXL, F3, ALDH7A1, AGTR1, DEFB1, MVP, AHNAK, ANXA1, ATP6V1C1, TMT1A, ALDH1A1, DOK5, OGFRL1, MAP4K4, PRRG1, CNTN1, SPINK1, STC2, LYN, HSPB8, ESRP1,
PLIN2, PPP1R15A, MAFF, WFDC2, MAFG, MRPL18, OLA1, DOCK9, ASAP2, ZC3H15, SERPINF1, NUDT9, BCAS1, SASH1, IGF1R, TIPARP, SLC35G2, SDC2, BAG3, CXCL1, MYO1B, RTN2, ASNS, GADD45A, LMO2,
TAX1BP1, ZNF706, SMPDL3A, PFDN4, TFF1, AHR, CXCL3, SERPINA3, RAMP1, RAB7A, TCP1, POLR2D, DDIT3, MT1G, GARS1, MUC4, ADAMTS5, PCSK5, SPRY2, UBR5, RSRC2, OLFML2A, AGO2, GRB7, CYB5R2,
KLF6, ITM2C, OSBPL3, TNFRSF10B, MYRF, DUSP6, FGF13, PDLIM4, LGALS3, EDN3, TFPI, CXCL14, MIR22HG, CLTB, MT1E, TMPRSS4, SERPINB1, KRT23, PLPP2, PTEN, RIPK2, LASP1, TMEM176A, CDKN2C, LYZ,
ISG20, ATP1B3, SLC35F2, GAB2, ANXA5, CYBA, SLC2A6, GAS6, DDX21, FKBP4, SPRY4, RSRP1, DNAJB2, EVA1B, STMN2, FA2H, SF3B1, REG3A, MYC, LRRFIP1, MDM2, ELOVL2, AVL9, CA12, PERP,
SLC2A3, ELL2, BMP4, MT1F, HCK, TJP3, ITGA6, MKNK2, UBE2B, AZIN1, ADAM28, MT1M, PCOLCE, ATG3, DAXX, CXCL2, ADAMTS1, PMAIP1, GLRX, HSPE1, ENY2, UGT2B28, SLC30A1, SVEP1, HK2

Decreased expression (250):
HOPX, ADO, MSMO1, DNAJA3, NR2F1, HMGCS1, ARG1, CST7, BCHE, WASHC4, CCL5, DPYSL3, SORL1, NVL, FBXO11, C7, COL4A5, SOX11, IL13RA2, METRN, GPM6A, SERPINE2, ANXA6, PBX1, CEACAM8,
SPARC, ADAT1, DEFA4, MYBL1, ID4, CD48, COL4A6, GZMK, F2R, SFTPB, BRCA1, BIRC5, SLC37A4, IL7R, MYH10, LAPTM4B, SIRT3, GPR171, GPR65, RHOB, ALDH3A2, DEGS1, PDGFRA, SFTPA2, FABP7,
JCHAIN, IL2RB, RLIG1, ALCAM, BEX3, PRG2, CD52, CDC7, RAPSN, CBR4, CCR5, S100A8, MMP9, CKAP4, FCN3, COL4A3, LAMP3, CXCL11, STON1, JPT2, ALOX5AP, LPCAT1, SPCS3, EIF1AY, MCM6,
SUSD5, APMAP, AKR1B1, DENND2B, NPR3, TMA16, SERBP1, PPP3CB, IFI44L, GBP1, GGH, EGR2, LGSN, PRPF4, POLR2L, CADM1, PTCH1, DLGAP5, STAT3, FCN1, CD2, OTULINL, CCNF, TIPRL, HS2ST1,
CDC20, ELP5, ACTN1, WT1, GZMB, FEZ1, CCNA2, PTPRZ1, TMEM106B, NUCKS1, CLC, MIA3, GZMA, NXN, PSRC1, HBB, CAVIN1, TUBA1A, ENC1, NQO2, RADX, CLCN3, SYNPO, HMMR, RBL1,
RXYLT1, GLS, DYNLT1, NFATC3, ZNF274, RRS1, SLC38A10, MAD2L1, FXYD6, IL27RA, SEMA3C, PIK3R1, CRNKL1, MPO, KIF20A, TCF4, NDRG3, ANP32A, RXRA, TTC19, SPOCK2, GIMAP4, LMNB1, LEPR, CHKB,
P3H2, F12, GINS1, ATP2B4, LIMA1, PDLIM3, DHFR, KIF11, CLCA2, LEPROTL1, RPA2, ITGA8, TARP, ADARB1, SLC25A4, TMEM158, CALML5, HBD, XCL1, MICAL2, FBXW2, EXTL2, NLRP2, ITK, GUSBP3,
BANK1, TRIM14, PAFAH1B1, ARHGEF9, CLIC3, ADGRE1, SDC1, ABCC4, NKX2-2, BNIP3, FANCL, PSIP1, CHI3L1, HERC5, DLK1, GLO1, VKORC1, GIMAP5, NR0B1, RRM2, BPI, SLC27A2, LTF, GSDME, CD8A,
CCL4, ID1, PEA15, GSPT2, PCYOX1L, PRKCZ, SRPX, NCAPD2, RAB8A, PRKD3, HAX1, MMP8, PRF1, TMEM106C, CAMP, TTC3, TDO2, PHACTR4, CXCL9, GANAB, ADAR, MAGEA3, TRMT5, KLRD1, SLC25A11,
LBR, HPF1, DLL3, CTPS1, HSDL2, CLEC2D, PDE4D, LTA4H, NCKIPSD, VCAM1, CASC3, ALDH1B1, COQ2, GPR18, ALDH5A1, TSFM, HMGCR, CXCL13, KIF18B, SUB1, NUSAP1, IGLL1, SAXO6, C9, COL8A1

Gene list: CSMD1
CUB and Sushi multiple domains 1.  (NCBI Entrez Gene Database, 64478)
Link: https://ncbi.nlm.nih.gov/gene/64478
